Mocimycin
Homo sapiens, Enrichr library LINCS L1000 Chem Pert Consensus Sigs

Set type: genes differentially expressed after treatment with a drug or compound
Resource: https://maayanlab.cloud/sigcom-lincs/#/Download

Up-regulated or higher (249):
AADAC, ABCC1, ABCC5, ACAT1, ADAMDEC1, ADGRG2, ADIRF, AGTR1, AKR1B10, ALCAM, ALDH1A1, ALDH2, ALDH3A1, ALDH9A1, AP2S1, APMAP, APOD, ARHGAP29, ASPN, ATP6V1D, ATP9A, AXL, BANK1, BAZ1A, CASP2,
CCL19, CCL2, CCNB2, CCR2, CD34, CD36, CD40, CD44, CD58, CD93, CEACAM5, CENPU, CFD, CHI3L2, CHPT1, CIAPIN1, CKAP4, CLEC10A, CLEC4A, CNIH1, CNPY3, CPS1, CR2, CRAT, CRIP1,
CRP, CSF2RB, CSGALNACT1, CST1, CTR9, CYBA, CYBB, CYFIP1, CYP2E1, CYTL1, DCLK1, DCTD, DENND5A, DOCK4, DPYSL2, DSE, E2F2, ECI2, EDN3, EEF1A2, EGFL7, EIF2S3, ELOVL5, ELP1, EMP1,
ERG, F12, F5, FABP4, FAM171A1, FASN, FGF13, FGFR2, FHL1, FIS1, FOSB, FOXE1, FXYD2, GALC, GALNT7, GBE1, GJA1, GLIPR1, GNAS, GNG11, GPER1, GPNMB, GPX1, GREM1, GSTA1,
GSTO1, GUCY1A1, HDHD5, HHEX, HIRA, HLA-DMB, HNRNPL, HOXC6, HTATIP2, ICAM2, IER3, IFI6, IGSF6, IRF8, IRS2, ISL1, ITGA5, ITGA6, JAM3, KCTD12, KLF2, KLF4, KLK2, KRT13, KRT15,
KRT8, LAMP5, LDOC1, LGALS4, LIMS1, LMO2, LRRFIP1, LXN, LY75, LYZ, LZTFL1, MAGEA1, MAGEA3, MAGEA6, MAGEB2, MAP7, MCUB, MEOX1, MEOX2, MGP, MLF1, MN1, MRPL40, MRPS2, MSMB,
MUC5AC, MYBPC1, NDN, NDUFB5, NFATC1, NFIB, NKX3-1, NNMT, NPAS2, NPY, NTRK2, NTS, NUPR1, OAS3, PAN2, PARP12, PBX1, PCCB, PCK1, PCLO, PDE10A, PLA2G4C, PLCB4, PMEPA1, PPA2,
PPARG, PPOX, PPP3CA, PRAME, PRKACB, PRKAR2B, PROM1, PRSS3, PSCA, QPCT, RAP1GAP2, RBM3, RDH11, REG1A, REPIN1, RGS4, RGS5, RHCG, RHOB, RNF130, RTN1, RUFY3, S100P, SERPINB5, SERPINB6,
SGK1, SH2B3, SH3BGRL, SIM2, SIRPA, SLC1A1, SMAD2, SMAD3, SNAP23, SOX9, SPOCK1, SPON2, SRGN, ST18, STATH, STEAP1, SYNM, TBC1D4, TBC1D9, TBL1XR1, TCF4, TCL1A, TCN1, TESC, TFF1,
TGFBI, THYN1, TM4SF4, TMEM204, TMSB15A, TNFAIP2, TNFAIP6, TPD52L1, TPPP3, TRIM16, TRIM8, TSC22D1, TSPAN8, TUBA1A, UGCG, UGT2B28, USP7, VCAM1, VCL, WASHC4, WDTC1, WTAP, ZFHX4, ZSCAN18

Down-regulated or lower (245):
AFP, AK2, AK4, ALDOA, ALG8, ALOX5AP, ANK2, ANO10, AOC1, ARHGEF12, ARHGEF3, ASCL1, ASS1, ATAD2, ATP10B, ATP1A1, ATXN1, AZU1, B4GALT4, BASP1, BPGM, BSG, BTG2, BTG3, CALCA,
CASP1, CBS, CBX1, CCDC6, CCL1, CCL4, CD177, CDH1, CDH11, CDK6, CDKN1B, CDSN, CEACAM1, CEMIP, CFI, CGA, CHAC1, CHD7, CHN2, CKB, CLEC2D, CLIC5, CLTB, CLTC, COL3A1,
COL4A5, COL5A2, COL9A2, CRABP2, CREB3L2, CTH, CTSG, CX3CR1, CXCL14, DDIT3, DDIT4, DENND1B, DHRS2, DSP, DTX4, EIF4E, ELL2, ENC1, ENO1, ERBB4, EREG, EXPH5, F3, FAXDC2, FBP1,
FBXL12, FBXO11, FEZ1, FGG, FJX1, FLRT3, FNBP1, FOLR1, GAB2, GATA6, GBP1, GBP2, GDPD3, GGCT, GLDC, GLO1, GPATCH8, GPM6B, GRAMD2B, GZMB, HLA-DQA1, HNMT, HOMER3, HOXB6, HSPA5,
HTRA1, IFITM1, IGF1, IL17RB, IL1RAP, IL2RB, INAVA, IRX5, ITK, KAZN, KCNMB4, KIAA0753, KIT, KLK5, KLK7, LAPTM4B, LASP1, LCP1, LEFTY1, LGALS3, LGALS3BP, LGR4, LPCAT1, LTBP1, MAMLD1,
MCOLN1, MEIS1, MFGE8, MLEC, MT1E, MUC16, MXRA5, MYO1B, NCOA2, NDNF, NDRG1, NLGN4X, NPTX1, NR1D2, NR2F1, NREP, NUP85, OBSL1, OLFML3, P2RX4, P2RY2, PAK1, PARD3, PBX3, PCYOX1,
PDGFD, PDGFRA, PEG10, PER3, PGAM1, PGGHG, PGK1, PHLDA1, PIK3R1, PKP2, PLAT, PLAU, PLEKHB1, PLXNA1, PNN, PPBP, PPL, PPM1H, PPP2R5E, PRDX6, PRKAB2, PTN, PTPN4, PTPN7, PVALB,
QPRT, RAB6A, RAB6B, RAD51C, RBP1, RESF1, RHOBTB3, RNF38, RNF4, RPN2, RXRA, S100A8, S100A9, SAMSN1, SCNN1A, SELENOP, SEMA4C, SERPINH1, SERTAD2, SKAP1, SLC16A2, SLC26A2, SLC2A3, SLC46A3, SLC75A1,
SLC7A1, SLC7A5, SLPI, SNX11, SNX7, SORT1, SOS1, SPATS2L, SPINK1, SPOCK2, TANC2, TANK, TBX2, TENT4A, TENT5A, TFRC, TGFBR3, TMEM176A, TMEM267, TNFSF4, TNS3, TOX3, TRAM1, TRAPPC3, TREM1,
TRIP10, TSC22D3, TUBA4A, TUBB2B, TXNIP, UGT2B17, VLDLR, VPS28, WASL, WNT5B, WT1, XBP1, YWHAZ, ZBTB38, ZIC1, ZNF117, ZNF266, ZNF43, ZNF586, ZNF91
